BRD-K12184916_NVP-BEZ235_HS578T_3_h_1.11_um
Homo sapiens, Harmonizome dataset LINCS L1000 CMAP Signatures of Differentially Expressed Genes for Small Molecules

Set type: small molecule perturbation
Association: gene-small molecule associations by differential expression of gene following small molecule perturbation
Measurement: gene expression by L1000 assay

Increased expression (54):
- DUSP6 (dual specificity phosphatase 6)
- GOLGA8A (golgin A8 family member A)
- CBLB (Cbl proto-oncogene B)
- STX1A (syntaxin 1A)
- ID4 (inhibitor of DNA binding 4)
- PEG3 (paternally expressed 3)
- SERPINB1 (serpin family B member 1)
- GADD45B (growth arrest and DNA damage inducible beta)
- ANKRD36B (ankyrin repeat domain 36B)
- MAFB (MAF bZIP transcription factor B)
- KLF6 (KLF transcription factor 6)
- 1060P11.3
- KLHL21 (kelch like family member 21)
- CXCL8 (C-X-C motif chemokine ligand 8)
- MMP14 (matrix metallopeptidase 14)
- FOSB (FosB proto-oncogene, AP-1 transcription factor subunit)
- FST (follistatin)
- ISLR (immunoglobulin superfamily containing leucine rich repeat)
- EGR3 (early growth response 3)
- SAT1 (spermidine/spermine N1-acetyltransferase 1)
- IGF1R (insulin like growth factor 1 receptor)
- ITPR3 (inositol 1,4,5-trisphosphate receptor type 3)
- DLX2 (distal-less homeobox 2)
- COQ8A (coenzyme Q8A)
- XIST (X inactive specific transcript)
- PTGIS (prostaglandin I2 synthase)
- SOX4 (SRY-box transcription factor 4)
- EIF5A (eukaryotic translation initiation factor 5A)
- SPRY2 (sprouty RTK signaling antagonist 2)
- ABHD4 (abhydrolase domain containing 4, N-acyl phospholipase B)
- AKAP12 (A-kinase anchoring protein 12)
- GLDC (glycine decarboxylase)
- CFD (complement factor D)
- NBPF10 (NBPF member 10)
- ADAMTS1 (ADAM metallopeptidase with thrombospondin type 1 motif 1)
- GAS1 (growth arrest specific 1)
- SQOR (sulfide quinone oxidoreductase)
- TRIB1 (tribbles pseudokinase 1)
- RPS11 (ribosomal protein S11)
- CCNF (cyclin F)
- JUN (Jun proto-oncogene, AP-1 transcription factor subunit)
- HBP1 (HMG-box transcription factor 1)
- EGR1 (early growth response 1)
- GADD45A (growth arrest and DNA damage inducible alpha)
- KDM5B (lysine demethylase 5B)
- TIMM22 (translocase of inner mitochondrial membrane 22)
- NEAT1 (nuclear paraspeckle assembly transcript 1)
- MAFF (MAF bZIP transcription factor F)
- IFI6 (interferon alpha inducible protein 6)
- KIF5C (kinesin family member 5C)
- ATF3 (activating transcription factor 3)
- HMOX1 (heme oxygenase 1)
- SFRP4 (secreted frizzled related protein 4)
- CDKN1A (cyclin dependent kinase inhibitor 1A)

Decreased expression (46):
- MEIS3P1 (Meis homeobox 3 pseudogene 1)
- CEACAM6 (CEA cell adhesion molecule 6)
- SOX11 (SRY-box transcription factor 11)
- CYB5A (cytochrome b5 type A)
- NETO2 (neuropilin and tolloid like 2)
- SLC16A3 (solute carrier family 16 member 3)
- CCND3 (cyclin D3)
- S100A8 (S100 calcium binding protein A8)
- CDC25A (cell division cycle 25A)
- IL32 (interleukin 32)
- PNP (purine nucleoside phosphorylase)
- ALDH2 (aldehyde dehydrogenase 2 family member)
- KRT13 (keratin 13)
- KRT4 (keratin 4)
- TACSTD2 (tumor associated calcium signal transducer 2)
- TMEM176B (transmembrane protein 176B)
- NFKBIA (NFKB inhibitor alpha)
- SEC62 (SEC62 preprotein translocation factor)
- CD24 (CD24 molecule)
- PCCB (propionyl-CoA carboxylase subunit beta)
- SLC16A7 (solute carrier family 16 member 7)
- SCNN1A (sodium channel epithelial 1 subunit alpha)
- SLC25A4 (solute carrier family 25 member 4)
- DDIT4 (DNA damage inducible transcript 4)
- EFEMP1 (EGF-like fibulin extracellular matrix protein 1)
- ARHGDIB (Rho GDP dissociation inhibitor beta)
- CXADR (CXADR cell adhesion molecule)
- HLA-DQB1 (major histocompatibility complex, class II, DQ beta 1)
- FGG (fibrinogen gamma chain)
- BCHE (butyrylcholinesterase)
- MSRB2 (methionine sulfoxide reductase B2)
- CTSH (cathepsin H)
- CCL2 (C-C motif chemokine ligand 2)
- HBB (hemoglobin subunit beta)
- HSPA1A (heat shock protein family A (Hsp70) member 1A)
- PCP4 (Purkinje cell protein 4)
- PAIP1 (poly(A) binding protein interacting protein 1)
- FABP6 (fatty acid binding protein 6)
- TNFSF10 (TNF superfamily member 10)
- RGCC (regulator of cell cycle)
- HLA-DQA1 (major histocompatibility complex, class II, DQ alpha 1)
- PLAC8 (placenta associated 8)
- IFITM3 (interferon induced transmembrane protein 3)
- NMU (neuromedin U)
- LSM5 (LSM5 homolog, U6 small nuclear RNA and mRNA degradation associated)
- FGB (fibrinogen beta chain)
